Organism: Homo sapiens
Source: Enrichr library LINCS L1000 Chem Pert
Set type: genes differentially expressed after treatment with a drug or compound
Resource: https://clue.io/

Up-regulated or higher (43):
- ADO (2-aminoethanethiol dioxygenase)
- AKAP12 (A-kinase anchoring protein 12)
- ALDH1A3 (aldehyde dehydrogenase 1 family member A3)
- ALDH2 (aldehyde dehydrogenase 2 family member)
- ALDH3A1 (aldehyde dehydrogenase 3 family member A1)
- ASNS (asparagine synthetase (glutamine-hydrolyzing))
- ATP8A1 (ATPase phospholipid transporting 8A1)
- CBS (cystathionine beta-synthase)
- CCND1 (cyclin D1)
- CCR7 (C-C motif chemokine receptor 7)
- CDH6 (cadherin 6)
- CRISP3 (cysteine rich secretory protein 3)
- CXCL2 (C-X-C motif chemokine ligand 2)
- DAB2 (DAB adaptor protein 2)
- DUSP10 (dual specificity phosphatase 10)
- EIF4EBP1 (eukaryotic translation initiation factor 4E binding protein 1)
- EMP1 (epithelial membrane protein 1)
- EPRS1 (glutamyl-prolyl-tRNA synthetase 1)
- FAM171A1 (family with sequence similarity 171 member A1)
- FOLR1 (folate receptor alpha)
- GLS (glutaminase)
- GNG11 (G protein subunit gamma 11)
- HSD17B11 (hydroxysteroid 17-beta dehydrogenase 11)
- ITGBL1 (integrin subunit beta like 1)
- LAT2 (linker for activation of T cells family member 2)
- MTHFD2 (methylenetetrahydrofolate dehydrogenase (NADP+ dependent) 2, methenyltetrahydrofolate cyclohydrolase)
- NPY (neuropeptide Y)
- NQO1 (NAD(P)H quinone dehydrogenase 1)
- PHGDH (phosphoglycerate dehydrogenase)
- PLPP2 (phospholipid phosphatase 2)
- PSAT1 (phosphoserine aminotransferase 1)
- PTCH1 (patched 1)
- PYCR1 (pyrroline-5-carboxylate reductase 1)
- RAP1GAP (RAP1 GTPase activating protein)
- RGS1 (regulator of G protein signaling 1)
- SH3BP4 (SH3 domain binding protein 4)
- SHMT2 (serine hydroxymethyltransferase 2)
- SLC38A1 (solute carrier family 38 member 1)
- SLC7A11 (solute carrier family 7 member 11)
- TIPARP (TCDD inducible poly(ADP-ribose) polymerase)
- UBE2J1 (ubiquitin conjugating enzyme E2 J1)
- UCHL1 (ubiquitin C-terminal hydrolase L1)
- YARS1 (tyrosyl-tRNA synthetase 1)

Down-regulated or lower (31):
A2M, ASPM, CAV1, CCNE2, CD36, EZH2, FANCI, FBXL12, G0S2, GINS1, GINS2, GPX3, HELLS, HILPDA, IGFBP3, KIF14, KRT15, LGALS3BP, MKI67, MPZL2, NGRN, NR1H2, PCNA, PDLIM1, PRPF4,
SERPINA3, SERPINF1, SQLE, TOP2A, VGLL4, YKT6

Gene list: LJP009 HCC515 24H-RAF 265-3.33
